Gene list: CRCGN013_HEPG2_24H:K11
Species: Homo sapiens
Database: Harmonizome dataset Carcinogenome Chemical Perturbation Carcinogenicity Signatures
Description: vorinostat 1.25 um perturbation at 24 h in HEPG2 (Carcinogenome)
Set type: small molecule perturbation
Association: gene-small molecule perturbation associations by differential expression of gene following small molecule perturbation
Measurement: gene expression by L1000 assay

Increased expression (321):
FOXO4, UBE2L6, CDPF1, CBR1, DNM1, MLLT11, ALDOC, GNAI2, POLD4, MYC, NPDC1, H2BC12, HMG20B, ST3GAL5, LSR, TCEA2, MVP, PLA2G15, TAC4, SKIC2, CGRRF1, PLS1, TMEM50A, LRP10, ABHD4,
ANO10, DUSP6, BPHL, ARFIP2, HMOX1, RFNG, STX1A, DYRK3, EGR1, AMDHD2, CNPY4, INTS3, DFFA, CXCL2, GPR162, RSU1, LGMN, APBB1, GFOD1, ZDHHC6, MNAT1, DPH2, STXBP1, ABHD6, CHMP6,
PTPN12, ZNF646, TCF15, IER3, TLE6, BNIP3L, ELAVL3, TNFSF12, CYP11B2, TWF2, PRKCD, DRAP1, AGL, E2F2, GPR137B, BORCS6, TIMP2, CEBPZ, USP6NL, CBR3, SNAPC2, INPP4B, PRCP, IGFALS, SDK2,
DDN, CARMIL1, FABP2, PTMS, XPNPEP1, GDE1, TRAPPC6A, PTPN1, CABP1, DNAJC15, ROM1, PECR, ADGRD2, BAMBI, RPS6KA1, GSTZ1, DAG1, BBC3, FOXC1, CCDC71, CLSTN3, SLC50A1, SETD1A, AARS1, TXNRD1,
SCYL3, RTN2, FAM110A, SIX1, GRWD1, UBQLN2, BMP4, FSTL1, LCN2, CALM3, HS2ST1, CATSPERH, PDLIM1, PPP4C, MAPK3, NFKBIL1, VPS28, DOC2A, CTSL, FZD7, ZNG1A, SCGB1D1, MDFI, KCTD17, KLK1,
GRINA, BCKDK, PCSK1N, TNFSF9, SHC1, GIPR, UNC93B1, HOXB3, PLCB3, CYB561, SEPHS2, ZCCHC14, CPLX3, MYOG, CCND3, LOC127933115, INTS5, SETD3, TMEM59L, OSGIN1, CALU, P4HTM, ARHGEF17, MOCS3, EFNB1,
INPP1, EPN2, YTHDF1, PIK3R2, NUDT9, UGDH, CYTH1, FAT1, DUX4, GNB5, PTP4A3, ARVCF, IGF1R, CLDN6, NFATC4, CLEC16A, MAPK8IP2, SLC13A2, GRN, ACBD4, HPCA, PLK2, CELF3, TMEM121, PHYHIP,
PFKFB3, ROBO4, KIF5C, SHARPIN, KHDC4, DOK4, NEU2, WWC1, DDB2, ARPIN-AP3S2, CYTH3, RCE1, ARHGDIG, NPHS1, MOSPD3, BIN3, ABCB6, CRABP2, CHST8, RUSF1, NME7, NAB2, ADAM10, DENND2D, ABCB8,
FAM110D, CCNJL, FKBP6, NPR1, BCL2L1, ERI3, BCL2L10, ALKBH4, NOSIP, RB1CC1, UCN, ABCC2, IQCC, APEH, HABP4, SSTR3, LY6H, METTL25B, TGFBR2, SH3BP1, FUT7, SMAD3, FXYD7, DPF1, NIT1,
CDKN1B, OPRD1, PLPP6, GTF2H4, DDX10, RGN, HIC1, TMEM115, GNS, RAB3A, NUCB2, GLRX, TLK2, ZBTB22, CDK20, PGPEP1, NCOA3, COL1A1, DKKL1, TMCO1, STUB1, IL18BP, MPV17L-BMERB1, PPARD, ATP6V1A,
ARHGAP12, SPATS2, KIAA1614, SYNGR3, KCNJ4, KLHDC3, EPHX1, CLDN5, CAP1, ARL3, CHN1, ZMAT3, RNF170, FKBP8, TBX4, H2BC5, TMEM132A, SGCE, SCARA3, CTSB, FCHO1, TM7SF2, TARBP1, BEST1, DOHH,
TRIB1, SNPH, FBXL18, GPR45, KLK14, HOXA4, TNFRSF13B, PDLIM7, ADRA2C, AMN, HPSE, CRIP2, SNIP1, SYT1, TNFRSF10B, UBE3C, SEMA6C, MXI1, CCDC92, LDHC, FRMD4B, DYNLT3, EGR3, TPPP, GABRD,
MYLIP, CLPTM1, CSNK1E, GSTP1, TERF2IP, MMP2, SYT12, CCNG2, NGFR, SSTR2, HSPA1A, RBM12B, PCDH1, ENTPD2, CYB5B, FBXO2, GDAP1L1, PRDM8, ARHGEF3, CYP21A2, SLC12A9

Decreased expression (265):
ADI1, SLC5A6, TLCD3A, UBE2C, TMEM109, SLC7A5, STAP2, SUV39H1, FOSL1, ICAM3, CD320, ST6GALNAC2, PGM1, PLOD3, CCNA2, ITGAE, MRPS2, PSMG1, ZW10, ATF5, KEAP1, RRAGA, RPIA, CDK1, SOAT2,
LRRC41, TCERG1, SACM1L, GTPBP8, TCTN1, TATDN2, NUP85, DCK, CRELD2, DNM1L, DERA, ZNF586, LOC124907782, BDH1, PPP2R3C, TMEM97, WDR7, PLK1, CDK4, MYBL2, CCNB1, PLEKHJ1, CHEK1, BUB1B, C2CD5,
CASP7, FOXM1, TIMELESS, SPAG7, MELK, PHF2, POLE, ECH1, HADH, RPS4Y1, CCNB2, CDCA8, PCCB, POLE2, CASC3, CNDP2, CHAF1A, PROS1, PCBD1, SCCPDH, THOC1, MYO19, DDX3Y, NUP88, POLK,
TTK, CDC25A, KIF15, ITGB1BP1, LSM5, POLR1A, SLC35B1, BCL7B, SQOR, GNAS, DNAJC9, F5, GPN1, MYLK, NFKBIA, DTL, NCAPH, SREK1, FANCG, DNMT1, PPARG, AURKA, ENTPD6, HJURP, NNT,
PSAT1, ATMIN, DCTD, NDC80, COX16, POLA2, HNRNPM, GINS2, FBXO5, GALE, CYP2C19, RBM14-RBM4, KIF4A, SLC25A38, MRPS16, SENP6, C5, MAPKAPK5, CCDC91, WEE1, USP1, TRIB3, RCC1L, GINS3, VRK2,
KRCC1, CHFR, UGT2B17, CYB5R2, AEBP1, EXO1, CD48, KIF14, SUMO4, RAD51AP1, PUF60, GCN1, RELB, ZIM2, ANP32B, RAD51, DEPDC1, UFC1, DENND4B, VAV3, DPP3, SNRNP25, FBXO7, EXOSC8, HMGN3,
PCNA, PTPN7, OXCT1, SELL, PHKA1, PCK2, USP9Y, ATP9B, LSM3, CCDC59, SKA1, METTL4, LRIG1, SUMF2, KRT13, RABL6, ZC3H14, MCM10, CDT1, ACOT2, UBR7, DBF4, TERT, TARBP2, BIRC5,
ZFY, LSM6, AP4M1, ALDH5A1, MSRA, ALG6, FANCI, DSCC1, NLGN4Y, POLR2I, FANCC, ACOD1, MRPS30, CPSF4, CCL19, USP22, ASGR2, SHCBP1, KIF11, CDC45, KIF18B, DDX11, IDE, FAM174C, COG2,
USP39, TPM1, SLC25A13, HLA-DOB, DHRS7, ZNF672, CCR5, CARS2, PTS, TOP2A, CRTAP, GTSE1, FXYD3, CD2, TIMM9, NDUFB2, ECM2, CLN6, ITM2A, ZNF232, SIRPG, DUT, ANOS1, PLK4, PYROXD1,
LRRC61, RFC5, ABHD14A, ING3, ABL1, ICE2, TRIP13, BHLHE41, TRAP1, HLA-DRB4, CRTAM, GBE1, LMNB1, SCUBE2, KLF4, LANCL2, MCM5, DDX6, CDK7, FIRRM, ETNK1, AURKB, ELAC2, SPAG4, PSMB6,
ITGB5, SARS2, CLEC7A, NFIL3, RYR3, RAD54L, VRK1, BORA, CMPK1, PPP1R8, MTO1, CD3E, MANEA, CBFA2T3, CCL11
